Levobupivacaine (hydrochloride)_PANC-1
Homo sapiens, Harmonizome dataset Tahoe Therapeutics Tahoe 100M Perturbation Atlas

Levobupivacaine (hydrochloride) perturbation in PANC-1 cell line (Tahoe Therapeutics)

Set type: drug perturbation
Association: gene-drug perturbation associations by differential expression of gene following drug perturbation
Measurement: gene expression by RNA-seq

Increased expression (100):
- AKAP12 (A-kinase anchoring protein 12)
- EEF2 (eukaryotic translation elongation factor 2)
- SAMD4B (sterile alpha motif domain containing 4B)
- RACK1 (receptor for activated C kinase 1)
- ERRFI1 (ERBB receptor feedback inhibitor 1)
- HNRNPA2B1 (heterogeneous nuclear ribonucleoprotein A2/B1)
- SEPTIN9 (septin 9)
- MYH9 (myosin heavy chain 9)
- GPRC5A (G protein-coupled receptor class C group 5 member A)
- SMAD3 (SMAD family member 3)
- ACTN4 (actinin alpha 4)
- YBX1 (Y-box binding protein 1)
- SUPT5H (SPT5 homolog, DSIF elongation factor subunit)
- UACA (uveal autoantigen with coiled-coil domains and ankyrin repeats)
- ARHGEF12 (Rho guanine nucleotide exchange factor 12)
- TPM3 (tropomyosin 3)
- EFNA5 (ephrin A5)
- EEF1A1 (eukaryotic translation elongation factor 1 alpha 1)
- PLEKHG2 (pleckstrin homology and RhoGEF domain containing G2)
- DST (dystonin)
- SMYD3 (SET and MYND domain containing 3)
- CDK19 (cyclin dependent kinase 19)
- HUWE1 (HECT, UBA and WWE domain containing E3 ubiquitin protein ligase 1)
- IGF2BP3 (insulin like growth factor 2 mRNA binding protein 3)
- MED13L (mediator complex subunit 13L)
- STAT3 (signal transducer and activator of transcription 3)
- PHLDA1 (pleckstrin homology like domain family A member 1)
- SET (SET nuclear proto-oncogene)
- CARD18 (caspase recruitment domain family member 18)
- PLEC (plectin)
- SDK1 (sidekick cell adhesion molecule 1)
- ARHGAP29 (Rho GTPase activating protein 29)
- CSNK1A1 (casein kinase 1 alpha 1)
- SF3B1 (splicing factor 3b subunit 1)
- AFAP1 (actin filament associated protein 1)
- PTEN (phosphatase and tensin homolog)
- ASAP2 (ArfGAP with SH3 domain, ankyrin repeat and PH domain 2)
- KCNQ5 (potassium voltage-gated channel subfamily Q member 5)
- SERBP1 (SERPINE1 mRNA binding protein 1)
- EIF3A (eukaryotic translation initiation factor 3 subunit A)
- NCEH1 (neutral cholesterol ester hydrolase 1)
- MAP3K10 (mitogen-activated protein kinase kinase kinase 10)
- PRRC2C (proline rich coiled-coil 2C)
- EIF4G1 (eukaryotic translation initiation factor 4 gamma 1)
- CD59 (CD59 molecule (CD59 blood group))
- RPL3 (ribosomal protein L3)
- PABPC1 (poly(A) binding protein cytoplasmic 1)
- RERE (arginine-glutamic acid dipeptide repeats)
- FHL2 (four and a half LIM domains 2)
- LOC112694756 (uncharaterized LOC112694756)
- REV3L (REV3 like, DNA directed polymerase zeta catalytic subunit)
- THOC2 (THO complex subunit 2)
- RB1CC1 (RB1 inducible coiled-coil 1)
- FLNA (filamin A)
- ARRDC3 (arrestin domain containing 3)
- AKT2 (AKT serine/threonine kinase 2)
- HIVEP2 (HIVEP zinc finger 2)
- SAMD4A (sterile alpha motif domain containing 4A)
- MTR (5-methyltetrahydrofolate-homocysteine methyltransferase)
- ZZZ3 (zinc finger ZZ-type containing 3)
- KTN1 (kinectin 1)
- IMMP2L (inner mitochondrial membrane peptidase subunit 2)
- MBNL2 (muscleblind like splicing regulator 2)
- MSN (moesin)
- UTRN (utrophin)
- HSPA8 (heat shock protein family A (Hsp70) member 8)
- DSTN (destrin, actin depolymerizing factor)
- WWTR1 (WW domain containing transcription regulator 1)
- ATM (ATM serine/threonine kinase)
- BIRC3 (baculoviral IAP repeat containing 3)
- ARID1A (AT-rich interaction domain 1A)
- PHF14 (PHD finger protein 14)
- ZNF638 (zinc finger protein 638)
- EHBP1L1 (EH domain binding protein 1 like 1)
- XPO1 (exportin 1)
- OGT (O-linked N-acetylglucosamine (GlcNAc) transferase)
- PDE3B (phosphodiesterase 3B)
- ETS1 (ETS proto-oncogene 1, transcription factor)
- NACA (nascent polypeptide associated complex subunit alpha)
- NFX1 (nuclear transcription factor, X-box binding 1)
- DNHD1 (dynein heavy chain domain 1)
- MBNL1 (muscleblind like splicing regulator 1)
- NRDC (nardilysin convertase)
- ZBTB44 (zinc finger and BTB domain containing 44)
- VPS13B (vacuolar protein sorting 13 homolog B)
- EGFR (epidermal growth factor receptor)
- ANKRD36 (ankyrin repeat domain 36)
- BMP6 (bone morphogenetic protein 6)
- UBASH3B (ubiquitin associated and SH3 domain containing B)
- NFE2L1 (NFE2 like bZIP transcription factor 1)
- SMC1A (structural maintenance of chromosomes 1A)
- PANK3 (pantothenate kinase 3)
- TM9SF4 (transmembrane 9 superfamily member 4)
- ATXN1 (ataxin 1)
- EIF4B (eukaryotic translation initiation factor 4B)
- DSCAM (DS cell adhesion molecule)
- NSRP1 (nuclear speckle splicing regulatory protein 1)
- RPS4X (ribosomal protein S4 X-linked)
- ZFP36 (ZFP36 zinc finger CCCH-type)
- FAM120B (family with sequence similarity 120 member B)

Decreased expression (100):
- GAPDH (glyceraldehyde-3-phosphate dehydrogenase)
- PTMA (prothymosin alpha)
- RPS16 (ribosomal protein S16)
- HSP90B1 (heat shock protein 90 beta family member 1)
- SERPINE1 (serpin family E member 1)
- TMSB10 (thymosin beta 10)
- HSPA5 (heat shock protein family A (Hsp70) member 5)
- AHNAK (AHNAK nucleoprotein)
- FTL (ferritin light chain)
- RPL35A (ribosomal protein L35a)
- FNDC3B (fibronectin type III domain containing 3B)
- SPAG9 (sperm associated antigen 9)
- NAP1L1 (nucleosome assembly protein 1 like 1)
- WSB1 (WD repeat and SOCS box containing 1)
- TMEM123 (transmembrane protein 123)
- RPLP2 (ribosomal protein lateral stalk subunit P2)
- H1-0 (H1.0 linker histone)
- ERO1A (endoplasmic reticulum oxidoreductase 1 alpha)
- RPS3 (ribosomal protein S3)
- PSMC4 (proteasome 26S subunit, ATPase 4)
- RPS24 (ribosomal protein S24)
- AP2B1 (adaptor related protein complex 2 subunit beta 1)
- CANX (calnexin)
- CTSD (cathepsin D)
- PGK1 (phosphoglycerate kinase 1)
- MORF4L2 (mortality factor 4 like 2)
- TM4SF1 (transmembrane 4 L six family member 1)
- PPARG (peroxisome proliferator activated receptor gamma)
- PDIA3 (protein disulfide isomerase family A member 3)
- ENO1 (enolase 1)
- MCTP1 (multiple C2 and transmembrane domain containing 1)
- MT2A (metallothionein 2A)
- RPS25 (ribosomal protein S25)
- S100A6 (S100 calcium binding protein A6)
- TPT1 (tumor protein, translationally-controlled 1)
- RPS6 (ribosomal protein S6)
- RPLP0 (ribosomal protein lateral stalk subunit P0)
- RAP1B (RAP1B, member of RAS oncogene family)
- RTN4 (reticulon 4)
- MYL12A (myosin light chain 12A)
- ICAM1 (intercellular adhesion molecule 1)
- RAB1A (RAB1A, member RAS oncogene family)
- ADM (adrenomedullin)
- RPS27A (ribosomal protein S27a)
- CD44 (CD44 molecule (IN blood group))
- KDM3A (lysine demethylase 3A)
- PLAU (plasminogen activator, urokinase)
- RPLP1 (ribosomal protein lateral stalk subunit P1)
- P4HB (prolyl 4-hydroxylase subunit beta)
- COXFA4L3 (cytochrome c oxidase associated subunit FA4L3)
- RPL38 (ribosomal protein L38)
- FMNL2 (formin like 2)
- WASF2 (WASP family member 2)
- DIAPH2 (diaphanous related formin 2)
- RAB7A (RAB7A, member RAS oncogene family)
- ANLN (anillin, actin binding protein)
- HMGB1 (high mobility group box 1)
- WDR45B (WD repeat domain 45B)
- RPS10 (ribosomal protein S10)
- RNF220 (ring finger protein 220)
- TAOK1 (TAO kinase 1)
- USP3 (ubiquitin specific peptidase 3)
- EXT1 (exostosin glycosyltransferase 1)
- PFN1 (profilin 1)
- GNB1 (G protein subunit beta 1)
- ZNF546 (zinc finger protein 546)
- FNIP1 (folliculin interacting protein 1)
- EIF3K (eukaryotic translation initiation factor 3 subunit K)
- CD109 (CD109 molecule)
- RPS13 (ribosomal protein S13)
- NAV2 (neuron navigator 2)
- HSP90AA1 (heat shock protein 90 alpha family class A member 1)
- LGALS1 (galectin 1)
- RPL31 (ribosomal protein L31)
- TPM1 (tropomyosin 1)
- GARS1 (glycyl-tRNA synthetase 1)
- CALM1 (calmodulin 1)
- COPB1 (coat protein complex I subunit beta 1)
- IFITM3 (interferon induced transmembrane protein 3)
- ELL2 (elongation factor for RNA polymerase II 2)
- SOD2 (superoxide dismutase 2)
- TANC2 (tetratricopeptide repeat, ankyrin repeat and coiled-coil containing 2)
- PKM (pyruvate kinase M1/2)
- PDIA4 (protein disulfide isomerase family A member 4)
- YWHAB (tyrosine 3-monooxygenase/tryptophan 5-monooxygenase activation protein beta)
- RPL32 (ribosomal protein L32)
- RPS29 (ribosomal protein S29)
- MAP4 (microtubule associated protein 4)
- MYL12B (myosin light chain 12B)
- SQSTM1 (sequestosome 1)
- VDAC1 (voltage dependent anion channel 1)
- ATG7 (autophagy related 7)
- ARL6IP1 (ARL6 interacting reticulophagy regulator 1)
- SEMA4B (semaphorin 4B)
- RPS14 (ribosomal protein S14)
- S100A9 (S100 calcium binding protein A9)
- HSPG2 (heparan sulfate proteoglycan 2)
- EIF1 (eukaryotic translation initiation factor 1)
- RPL19 (ribosomal protein L19)
- TSC22D2 (TSC22 domain family member 2)
